Gene list: BRD-K87142802_veliparib_HCC515_24_h_1.11_um
Species: Homo sapiens
Database: Harmonizome dataset LINCS L1000 CMAP Signatures of Differentially Expressed Genes for Small Molecules
Set type: small molecule perturbation
Association: gene-small molecule associations by differential expression of gene following small molecule perturbation
Measurement: gene expression by L1000 assay

Increased expression (29):
BST2, TM9SF3, CRABP2, STK10, TPD52, EPCAM, RTN1, PTGS1, DST, SPON2, TMT1A, RPS4Y1, IGF2BP3, KLK8, KRT14, ALDH1A1, UCHL1, TCTA, 1060P11.3, RAD23B, TACSTD2, RGCC, CDH1, LSM5, ACSL1,
FBN1, PIP, DEGS1, LYZ

Decreased expression (40):
AGT, ANXA5, APP, CAV1, CCL18, CEACAM6, CHAC1, CKB, CLU, DLC1, ENPP2, EREG, ETS2, FABP1, FHL1, GNLY, GPI, ID3, IFITM2, IFITM3, LEFTY1, LOC100505650, MYO5C, OLFM4, PDE4B,
PFKFB3, PGAM1, PKM, PLPP3, RGL1, RUBCNL, SELENOP, STAT3, TBCB, TMEM47, TPM4, TPSAB1, TPSB2, TRAF5, YWHAE
